# PPARA ACTIVATION MOUSE GSE17250 CREEDSID GENE 502

Organism: Mus musculus
Source: Enrichr library TF Perturbations Followed by Expression
Set type: genes differentially expressed after knockdown, knockout, mutation or overexpression of the named gene
Resource: http://www.ncbi.nlm.nih.gov/geo/

Up-regulated or higher (256):
Decr1, Adprs, Glul, Foxp1, Bmal2, Glrx, Acat1, Map3k8, Hadha, Igf2bp2, Tectb, Klf10, Oplah, Mlycd, Acacb, Dennd2b, Polr1b, Sdccag8, Angptl4, Fabp2, Pxmp4, Ly6d, Ppcs, Tor3a, Hsd17b4,
Adck2, Adtrp, Tmprss11f, Hyal1, G0s2, Slc25a20, Cpt2, Tmtc2, Qpct, Ets2, Ppp2r2d, Ppargc1b, Klf11, Acot12, Cidea, Rsad2, Spin4, Myo5a, Rab15, Ate1, Rgcc, A2m, Cox6b2, Papss2, Slc16a3,
Cpt1b, Airn, Slc25a30, Chkb, St3gal5, Acot1, Tenm3, Tdo2, Hsdl2, Mmd, Alpl, Rapgef5, Mapre3, Eeig1, Etfdh, Sertad4, Etfb, Fosl1, Timm9, Cdcp1, Dusp5, Slc30a10, Creb3l3, Vwa8, Aldh3a2,
Dgkh, Ddb2, Cda, Chd3, Retsat, Tdrp, Mttp, Abhd1, Acot4, Lepr, Rnf186, Ech1, Abcd3, Nipal2, Lrp5, Myom1, Ccl5, Sdcbp2, G6pc1, Rpia, Lrfn3, St14, Gpat3, Fbp2, Eci1,
Naa80, Ptp4a3, Serinc2, Map2k2, Grpel2, Lpcat3, Tecpr1, Chn2, Defb1, Slc22a5, Mob3b, Acaa2, Ehhadh, Ect2, Tinagl1, Susd1, Foxa1, Vnn1, Zbp1, Snrk, Vgll3, Lamb3, Pim3, Tsen54, Hilpda,
Prrg4, Sox9, Tmem125, Las1l, Cdk18, Hacd3, Ivl, Cd14, Ppm1h, Ffar4, Ifit1, Acox1, Aldh9a1, Lgals4, Abhd6, Col4a2, Gpam, Pwp2, Acad11, Bach2, Tlcd5, Rab30, Galnt2, Lipe, Slc25a22,
Arhgap6, Ctse, Dot1l, Meiob, Tacc2, Ddx60, Ddhd2, Txnip, Prune1, Acot2, Adap2, Cachd1, Gpr39, Pex11a, Clp1, Hif1a, Rab9, Elmod3, Mef2d, Fam13a, Pllp, Adra2a, Rin2, Paqr9, Pdk4,
Tent4b, Hgh1, Krt23, Lpin2, Trim25, Sgk2, Chrna2, Llgl2, Hsd17b11, Mogat1, Slc25a34, Klf4, Enc1, Sgms1, Ephx2, Ctif, Nle1, Inhbe, Serpinb9, Crat, Plin5, Fgf21, Hmgcs2, Slc35g1, Cmbl,
Cep170, Pnpla2, Fcgrt, Oxsr1, Cidec, Slc27a2, Dpys, Cd36, Cldn23, Slc25a42, Frk, Impa2, Tmcc3, Plbd1, Smox, Crot, Casp8, Mgll, Polr1g, Ralgapa2, Iba57, Bpgm, Hadhb, Abcb4, Tmem184a,
Ddx28, Cpt1a, Zc3h8, Hmox1, Qser1, Tnip1, Nfic, Baiap2l1, Acsl1, Nt5dc2, Zcchc10, Ptges, Acads, Dhrs4, Mx2, Plat, Pctp, Lmo4, Plin2, Agpat3, Aspg, Acadvl, Eci2, Ucp2, Scyl2,
Myd88, Hsd17b7, Fabp1, Acadl, Nr1i3, Nceh1

Down-regulated or lower (212):
Gmppb, Sult1c2, Fam25a, Ahr, Pfkfb1, Macroh2a2, Crp, Slc37a4, Rtp3, Hoga1, Ercc6, Ccnf, Adrb2, Slc7a2, Kcnn2, Mccc2, Ypel2, Abca6, Ikbke, Cxcl2, Tat, Sec16b, C4bp, Plce1, Krt20,
Npy, Cbs, Tmem14a, Ccdc25, Mob3a, Plpp3, Smim22, Polr2k, B4galnt1, Gsdmd, Slc51b, Steap4, Fggy, Gsap, Megf9, Srd5a2, Blm, Tbc1d2b, Oxct1, Dcxr, Ehbp1, Arrdc3, Fam107a, Slc17a2, Slc17a1,
Cyp2r1, Ggt6, Tmem256, Ppp1r3c, Asb11, Slc35d2, Slc46a3, Gchfr, Sdr9c7, Treh, Sdf2l1, Ppargc1a, Tsc22d3, Ppp1r3b, Cdo1, Sgk1, Bcl6b, Bmp4, Pdp1, Cfhr2, Cth, Cd28, Junb, Slc16a12, Prr16,
Fmo1, Tkfc, Baat, Sh2d3c, Serpina10, Tgfbr1, Lect2, Gnmt, Zfand4, Glis3, Sult1a1, Gckr, Cdkn2d, Romo1, Igfbp3, Serpinb2, Slc17a3, N4bp2l1, Slc3a1, B3galt1, Abcg5, Tstd1, Cited1, SULT1D1P, Limd2,
Cpn2, Agfg2, Porcn, Fam47e, Nedd9, Dusp4, Tafa2, Irx3, Ogfrl1, Cbln3, Egr1, Cdkn3, Bhmt2, Vasn, Ivd, Kctd11, Proz, Sertad3, Spata2l, F11, Sh2d4a, Prodh, Cyp39a1, Bhmt, Tnfaip8l1,
Csrp3, Slc10a2, Adamtsl4, Svip, Manf, Usp43, Slc16a7, F13b, Nox4, Pah, Sec14l4, Pls1, Cish, Slc10a1, Bambi, Hao1, Cyp7a1, Hal, Tbcel, Mxd1, Crim1, Igfbp1, Zmat1, Tmem38a, Omd,
Kcnj8, Cyp17a1, Ldhd, Cps1, Egr2, Epha1, Cst6, Gfra1, Piga, Bok, Bicc1, B3galnt1, Igfbp4, Gpld1, Enpp3, S100a6, Klkb1, Serpina5, Entpd8, Mkrn2os, Pparg, H4c8, Lrrc3, Tesk2, Mocs1,
Snord104, Ncapg2, Serpind1, Serpina12, Irf5, Foxa3, Ankrd37, Aldh8a1, Txndc16, Pet100, Selenoo, Aass, Sult1b1, Ppp4r4, Pth2r, Nab2, Ahsg, Psmb9, Tlr2, Saa4, Bex2, Scara5, Aldh4a1, Slc2a2, Sult1e1,
Mt4, Acadsb, C6, Rgs2, Slc25a38, Arhgef19, Map2k6, Serpinf2, Rbp1, Ngef, Col15a1, Ttc36

Study: GSE17250
